Organism: Homo sapiens
Source: Harmonizome dataset LINCS L1000 CMAP Chemical Perturbation Consensus Signatures
Set type: small molecule perturbation
Association: gene-small molecule associations by differential expression of gene following small molecule perturbation
Measurement: gene expression by L1000 assay

Increased expression (228):
OR7E24, CLIC1, ZIC4, LRRC17, COPS6, FADD, LOXL2, FOXF1, ECI1, LASP1, TMEM186, G6PC2, GRM5, LDLRAD4, GPN1, PLEKHA5, LMAN1L, MAGEF1, DPAGT1, TAS2R4, CST4, TSR3, KCTD14, AOAH, MRAP,
ARHGAP21, CX3CR1, FAM66D, KRAS, LIPC, VEGFC, RCC1L, RAG2, NRIP2, TAS2R9, GPR18, PDE6B, CFAP68, COA3, FARP1, COL8A2, CNP, TWF2, RTF2, CUTA, S100A6, ERGIC3, NALF1, CISD1, EVA1B,
MILR1, NDN, GZMA, ZNF257, MEFV, CPNE1, DPM3, TBL3, ITGA8, MRPS27, TMC7, IFNA6, FGF4, M6PR, DRAP1, RFC2, MPG, WIPF1, PSMB2, SCAND1, MMP27, TMEM258, SEC14L5, KARS1, NME6,
APOBEC3G, ITGAL, CD63, OR1F1, FSTL1, CCR2, PHLDA1, OGFOD3, KRT7, KCNH6, TK1, EIF3H, LINC00588, PTPN18, UNKL, NID2, EOLA2-DT, ITGA2, HYAL2, BRINP1, IFNA16, GZMK, STYXL1, ASIC1, AMOT,
APTX, GRM6, CD101, NMBR, PPEF2, CCND1, LRRC14, CLCN4, SLC34A1, DYNC1LI2, PTP4A2, FAM168A, RBL1, HGF, UPK3A, ZMYM4, NELFB, ARL6IP4, USP12P1, IGF2BP1, MNDA, IL2RB, TBL1X, BABAM1, IDO1,
PHC2, PLPP2, WDR82, KCNJ2, TAPBPL, SALL1, KIR2DS4, EIF3I, HECW1, NR2F1, TOR4A, POU4F2, LINC00652, H2AX, TRPC3, RELN, PDE4D, MRPL40, FANCG, FZD10, POMGNT1, UBE2I, PCDH12, AXL, CORO2B,
RGS5, GRM8, CCL4, COPZ1, TECTA, AP2M1, CASP1, CDCP1, CD320, CSN3, CCR5, GDI2, CRLF2, CYSLTR2, VPS11, RSL1D1, HLA-F-AS1, SLCO2A1, RAC1, TOMM34, DLG2, MYF5, ZEB2, HTR2C, DALRD3,
NME3, FLNC, CNGB3, KRT18, MZT2A, MASP2, NKG7, CCNB2, STAG2, MYOC, PIGV, APOA2, MMP2, IGSF6, LDHC, MOG, HERC3, NEB, NDRG3, EXO5, DSN1, COL6A3, IFNA7, TBX21, ARPC1B,
ELOB, JCHAIN, ALG8, NDE1, MET, INCENP, MRPS2, ABHD14A, GMPS, ITGAX, UQCR10, MYO1F, PTPRCAP, CNR2, NOL10, SERPINB1, TLX1, TRIM8, HEMK1, C11orf68, PARL, PYCR1, PTGER2, SPTA1, CD96,
PIGQ, CCDC25, PLK2

Decreased expression (186):
PEPD, ELAVL1, SLC7A6, PHKG2, HPGD, TM2D3, PGAP1, ATXN3, GPR173, IL22RA1, GPC1, HPSE, GSTM2, MEF2A, TIMP2, EDC3, KLHL12, PTPN21, MREG, SYNE2, GADD45G, SMPD3, ARHGEF11, BICRA, SIN3B,
IL1R2, RBM25, MYCN, FMR1, LGALSL, MOAP1, BPNT2, PELI1, TM4SF5, YJU2B, KLF3, RPL41, AP1S2, GSTM1, GORASP2, RPL7A, LRRC42, TGM5, BTNL8, RPL23A, TNNI3, ARHGEF18, APBB3, HP, PAWR,
RPS4X, BNIP3L, KIAA0513, SCP2, RPS15, CLDN15, RGS6, RPS18, DBNDD1, CTTN, MAB21L2, GDPD3, TMED10, CYP4F12, RPS26, SLC8B1, PER1, ATF7IP2, ZNF550, GRK2, HOXD10, OSBPL2, IBSP, RPL30, RMND5A,
LARGE1, EAPP, TACR3, GSTA1, SLC1A4, ENTPD6, FUT6, CHP1, ULK1, TESK1, SPTSSA, SF3B1, EPS8L3, CIDEC, CES1, SOX4, FNTB, SPSB1, TMEM59, TLE3, CLDN14, NSG1, IVNS1ABP, MARCHF6, CLC,
LDLR, ZNF215, NDC1, ME2, ACAA1, CLN3, EFCAB14, PDPN, CLDN1, SUSD6, CYP46A1, TSPAN3, TM7SF2, PREP, TMEM50B, MYO9B, POLR3F, DUSP8, CCL1, PRKAR2B, PDCD10, STAG3, HDHD3, YTHDC1, TFDP2,
SNX11, ZBTB48, SH3GL3, DAPK1, TMEM259, FKBP5, RMC1, MARK3, RCN2, PEX2, HS6ST1, PCYT1A, RPL9, ZNF331, B3GNT2, CYTH2, CTSD, TET3, CEBPG, EIF1B, TTC3, FBXO41, NOS1AP, PILRB, RPL32,
ARHGAP4, UTRN, INPP5A, PIGN, VCPKMT, SYN1, CALCRL, SLC30A5, SOX2, RBM4, TST, PYY2, IDH3A, CYP4F2, NIPAL2, PDGFB, PANK3, ADAM20, SH3BP5, RORA, ACOT7, PDZD2, TNXB, CHPF2, ABI2,
F2RL1, PSMC4, ZNF460, SLC22A8, SLC19A3, TMEM168, SERPINA5, DAZL, PLXNA3, TNFRSF11A, RPS23

Set: BRD-K16754572
